# MGS1034 Murine C2C12 myotube 3d diff BMP2 induction osteogenic diff v WT GSE51883

Organism: Mus musculus
Source: Enrichr library SysMyo Muscle Gene Sets
Set type: genes differentially expressed in disease samples or models against controls
Resource: http://sys-myo.rhcloud.com/

Down-regulated or lower (173):
Tbc1d8, Gyg1, Gm17455, Actc1, Armcx4, Hrc, Megf10, Trio, Egln3, Alox5, Myh4, Sema3e, Tbx15, Lmo7, Mrln, Atp2a1, Tnnc2, Actn3, 2310043M15Rik, Nrap, Aamdc, Rb1, Trim63, Tceal7, Myh7,
DUSP13, Pkia, Serpinb9g, Reep1, Tnnt1, Dusp3, Txlnb, Cavin4, Stk17b, Aldh3b1, Tubb2a, Gatm, Myh1, Tmem38a, Atp1a2, Popdc1, Atp1b1, Pdlim3, Cav3, Cd200, Lrig1, Tm6sf1, Lincmd1, 1110002E22Rik, Synpo2l,
Gprc5c, Chrng, Mamdc2, Myl4, Rassf7, Nes, Cdkn1a, Hjv, Eno3, Tnni1, Styxl2, Csrp3, Hes6, Sgcg, Tmem182, Tnni2, Klhl40, Acadl, Myl2, Dapk2, Tnnc1, Trim54, Aif1l, Tmem38b, Ppfia4,
Cap2, Dlgap4, Plaat3, Tekt5, BC051019, Angpt1, Apobec2, Fgf21, Tubb6, C1qtnf3, Celf2, Lrrn1, Tspan13, Cox8b, Stac3, Klf5, Eda2r, Dhrs7c, Adgrl3, Itga7, Aspa, Casq2, Unc45b, Nptx1, Popdc3,
Klhl41, Bin1, Myom2, Actn2, Hspb7, Enpp1, Rap1gap2, Sh3bgr, Hacd1, Mymk, Cacng1, Myog, Psat1, Acsl6, Bex1, Myh3, Atp2a2, Porcn, Peg3, Scrib, Sap30, Smpx, Myoz2, Prkag3, Lmod3,
Baiap2l1, Erbb3, E2f2, Rbm24, Srpk3, Ehd4, Tspan7, Ankrd2, Scx, Mef2c, Pgam2, Lmod2, Rab40b, Tmod1, Ryr1, Pea15a, Tecrl, Zfp568, Myh8, Dipk2a, Ckm, Cfl2, Tnnt2, Myom3, Ccdc141,
Grtp1, Mybph, Sox11, Msln, Itgb1bp2, Tnnt3, Cox6a2, F11r, Neb, Tmem158, Klhl30, Cd36, Art1, Trdn, Lrrc39, Itga6, Mylpf, Fam241a, Srl, Mymx, Otog, Ablim3, Chrnb1

Study: GSE51883
